Set: BRD-K46413323
Species: Homo sapiens
Database: Harmonizome dataset LINCS L1000 CMAP Chemical Perturbation Consensus Signatures
Set type: small molecule perturbation
Association: gene-small molecule associations by differential expression of gene following small molecule perturbation
Measurement: gene expression by L1000 assay

Increased expression (231):
SYPL1, RTF2, SATB1, RIMBP2, NKX2-2, MTHFD2, HOXD10, TSLIG3A, DHFR, NUDT11, STMN1, KHDC4, CHIC2, EFCAB14, GPR183, CCNI, AHI1, CSDE1, CREBL2, PTPN22, PEG3, CHGA, BEND5, MED20, RNF114,
TXNRD1, PRSS8, SLC9A7, CXCL3, PIGK, ARPC5, PTTG1, MEA1, TDG, KIFBP, MMUT, LAT2, PHGDH, BDKRB1, TERF2IP, GLRX2, TBCC, PTPN2, HS3ST3A1, SRD5A1, DLK1, OARD1, COLEC11, COX17, NUDT21,
ADD3, ARHGAP22, CMTR1, NAP1L1, DDX25, LYRM4, FKBPL, EDEM3, CCNB1IP1, CDH2, STON1, SLC30A9, CELP, DEPP1, ATP6V1B2, KIF17, UBA2, BTF3P11, NVL, RABIF, BIK, MTCH1, COPS3, CUL4B, PNP,
SERINC3, DIAPH2, RAB27B, ATP1B1, CPNE3, GRAMD2B, EIF3F, TSPAN8, AAMDC, SERPINA5, NBR1, SNHG32, LARP6, NME8, DIRAS3, NELFE, CDC5L, HOXC8, HTATSF1, TMPO, TAF7, NPTXR, TTC1, HOXC10, PPP1R12A,
CSH1, UBR2, SH3YL1, SNHG14, MT1M, CNPY3, MACO1, RPS11, ATP2B4, TRIT1, PAPSS2, PPFIBP1, RALBP1, CDKAL1, DDX50, RAB13, GABRB3, TCAF1, CUL9, GLO1, ARHGAP26, NXF3, ABCA8, ZNF140, ADIPOR1,
SLC35A5, GCDH, UBA52, ADIPOR2, URI1, STAT4, SCAMP2, KIF3C, PDE6D, GOLGA7, ASH2L, CYP3A5, DCLRE1B, FBXW11, RANBP9, ALDH6A1, ARPC2, PADI4, BCL11B, CDYL, OPN3, CLK3, MAP2K1, CLINT1, PDPN,
SLC25A46, MAP2K3, C14orf132, ATP6V1A, GCGR, GBE1, WDR26, BEX1, TBPL1, EP400, DR1, KCNK2, KHSRP, RAE1, ITGB6, PCSK2, HIF1A, SUCO, FUBP1, RNF11, SERPINB7, PEBP1, ARHGEF6, ANXA13, MEAF6,
PIPOX, MROH7, DARS2, FSHB, PSMG2, RAP1A, USP32P2, CCK, SPIB, TRIB2, ULK1, SSR3, UNC13A, ADA, PDCD4, MAGEL2, SLC43A1, CLIP3, KCNN2, NTAN1, RPS6KB1, PINK1, EXOC2, ARHGEF9, PRSS1,
SEC24A, CCNB2, PLAUR, GPBP1L1, RPL28, ELL2, RPS27L, SNX19, ARMCX1, NEK7, FAM30A, CETP, BLNK, HSPA2, GLDC, DPYD, GCH1, SMNDC1, CXCL12, RBM38, COX7A2L, HJURP, RAB8B, SCG5, PARP11,
TIMP3, RBL2, SCML2, PDGFRA, ABCA12, LMBRD1

Decreased expression (291):
ADAMTS3, EXPH5, CNDP2, GPR161, ZNF702P, VWF, PCGF1, PYCR1, DENND1A, GABRA6, EN2, JAG2, SIRT7, PDZK1, HRH3, SLC26A10P, TBX4, SFN, NUFIP1, CNTN5, NR2F6, COASY, LRP2, MAGEA11, CFD,
RUNX1T1, KCNAB1, DIXDC1, PAXIP1, GPR12, ECH1, ROR2, CST5, MECP2, SCUBE2, OXLD1, LAMA5, PHACTR4, RHOBTB2, PCDHB1, FAM86C1P, ENTR1, ROCK2, CYP4B1, PKP3, GABRD, KRT19, GPR6, PAK6, TPSAB1,
SFMBT1, EDN3, FOXA1, ZBTB24, GOLGA1, FAM124B, ZNF180, ANKRD26, DCAF1, CA1, HDHD3, ECHDC3, SLC22A5, FBXL6, B4GALT2, DIS3, KAZN, CDR1, RPL13P5, CAMK1D, FAM168B, PRMT8, NEDD4L, TTC12, FAT1,
TPM1, VEGFD, MKS1, PDE4C, MTUS1, HYAL2, WSCD2, DRD2, PVT1, E2F4, MFNG, ASMTL-AS1, PDE1B, MAML3, BCL7C, PMM2, CCDC57, HLA-DPA1, BRWD1, TRIM14, CENPX, ARPP21, HAVCR1, GRM1, MAGEA12,
GLP2R, ALOX12, KIF5C, UBL4A, ANOS1, ZNF696, TAFAZZIN, GRIN2C, TXNRD2, KCNJ3, ZNF446, WWC1, TNFRSF25, DKC1, MAGEA10, RNF216, WFDC2, MEOX2, TMEM94, FBXL18, GDF9, SCARA3, PPBPP2, KSR1, REXO4,
AGPAT2, BMP4, REV1, IFNGR2, NAT9, SFTPA2, WDR45B, C1QB, KCND3, SEMA4F, LEP, MAGEA3, DSCR4, PCLO, KRT84, NKX2-1, GARNL3, SPOCK3, TACSTD2, ZC2HC1A, HPN, SYCE1L, SHANK2, ZBED2, BCAP31,
OR7A10, TRIM32, SLC6A3, OR10H2, ZNF343, ROS1, NIT1, COQ8B, ARHGDIB, SFTPB, SCRN3, FGFBP1, SYNGR2, ZIC4, PFDN2, CD209, FZD1, TMEM208, RGCC, ORAI2, CDKL5, HSPG2, AGRN, SNCAIP, MAP3K6,
OR2F2, SLC75A1, RABEPK, OR7C2, TAS2R7, CCDC170, C1QA, FMO2, GSTP1, S100A2, QSER1, FKBP14, NAA80, KNOP1, BAIAP2L2, DMC1, SLITRK2, ADAMTSL4, FCGR1A, SPARCL1, PWP2, FAM135A, BPESC1, TXNL4B, ANO2,
HSD3B1, BBOF1, VAMP8, TSPAN9, CHAD, SNX13, NR1H4, CEACAM4, NUDT13, SLC34A2, RGS5, MAGEC2, GJA4, ZNF14, NKX3-2, CRH, FAM86B1, SNAPC4, IRAK1, CSNK1D, TRPM6, CALB1, CXCL14, LRTM1, RASGRF1,
CSRNP3, LINC00474, ZNF7, TGFBRAP1, SLC7A4, P2RY1, CCDC51, CCZ1B, NPAS2, HSPBP1, APRT, BAZ2A, SMPD2, ILF3, NPHP1, ALDH3A1, PRPF4, SCGB1A1, DCLK2, MUTYH, DRAM1, PRIM1, SOSTDC1, TRIP11, OR2B6,
MAGEB1, CST2, FOXK2, PDGFC, TMEM177, NXPH3, KRT18, GSDMD, EMCN, CHST10, KRT17, PCDH7, CORO2A, TRIM10, CHRNB3, FAAP100, CPA3, SEMA3G, FGF20, DSG2, FASN, SDHAP1, MYH11, CBLN1, SLC9A5,
ZNF271P, RHOB, SETBP1, PLXDC1, MAGEC1, HSD17B7, FARP1, TRANK1, B4GALNT1, CCDC177, SPIN2A, ANKRD6, H4C1, PPP1R17, KRT36, SCAI
